CRCGN010_HEPG2_24H:P19
Homo sapiens, Harmonizome dataset Carcinogenome Chemical Perturbation Carcinogenicity Signatures

benzoic acid, sodium 40.2 um perturbation at 24 h in HEPG2 (Carcinogenome)

Set type: small molecule perturbation
Association: gene-small molecule perturbation associations by differential expression of gene following small molecule perturbation
Measurement: gene expression by L1000 assay

Increased expression (23):
- PMM2 (phosphomannomutase 2)
- GSTZ1 (glutathione S-transferase zeta 1)
- GPER1 (G protein-coupled estrogen receptor 1)
- CHN1 (chimerin 1)
- CIAO3 (cytosolic iron-sulfur assembly component 3)
- MOK (MOK protein kinase)
- P4HTM (prolyl 4-hydroxylase, transmembrane)
- MEST (mesoderm specific transcript)
- CHMP6 (charged multivesicular body protein 6)
- GPATCH8 (G-patch domain containing 8)
- SLC27A3 (solute carrier family 27 member 3)
- UBQLN2 (ubiquilin 2)
- ABCC5 (ATP binding cassette subfamily C member 5)
- DIPK1A (divergent protein kinase domain 1A)
- C2CD2 (C2 calcium dependent domain containing 2)
- HEBP1 (heme binding protein 1)
- CARMIL1 (capping protein regulator and myosin 1 linker 1)
- STIMATE (STIM activating enhancer)
- RAB21 (RAB21, member RAS oncogene family)
- MLLT11 (MLLT11 transcription factor 7 cofactor)
- HSPA1A (heat shock protein family A (Hsp70) member 1A)
- CCNA1 (cyclin A1)
- ELAC2 (elaC ribonuclease Z 2)

Decreased expression (33):
ZNF586, CASP7, TLCD3A, WASHC4, ITGAE, TSPAN4, PPP2R3C, TCERG1, UBE3C, RNF167, LDHD, TLR4, TIMM9, IARS2, CCNB2, ISOC1, ITFG1, CNDP2, CCNB1, CHMP4B, ERBB2, OXA1L, PLA2G15, HMGCS1, PECR,
CASP3, ZMIZ1, SESN1, SNX11, SCCPDH, DDIT4, DNTTIP2, GLOD4
